Organism: Homo sapiens
Source: Enrichr library HDSigDB Human 2021
Set type: gene signatures collected for Huntington's disease research
Resource: https://www.hdinhd.org/

Genes (307):
HPSE, CAPN15, PTGR2, LY6G6E, C4B_2, H4C14, UCP3, WNT9A, UNC5B, TNN, KCTD3, CRIPTO, H4C4, CPLANE2, ELN, SSC4D, CBS, DDX3X, APOL3, IL33, FOXJ1, STIL, TTC21A, MMP9, GALNT2,
BDKRB2, FRAT2, APOL4, IL22, ASRGL1, MAT1A, H4C1, EPN3, PPP1R1B, SLC5A11, NUAK1, MTR, BUD13, CHI3L1, ENDOU, S1PR1, CRIPTO3, H4C16, SERPIND1, KCTD11, CEBPA, RBP3, ARHGAP30, TTLL8, PPP1R17,
RCN2, PLEKHO2, TMEM102, CDK5R2, LRIG1, ST6GALNAC3, GRIN2C, GDF10, ABCC12, DUSP19, PCP2, CRACR2B, ADGRD1, NDRG2, LRRC75B, MAPKAPK3, FRAT1, NEK10, CRTAM, APOL2, INPP5J, GALNTL6, IL17RE, SLC25A18, ATP2A3,
SEMA7A, H4C6, ERBB3, TLL2, PRKAG3, PALM2AKAP2, TSPAN2, PAQR8, HTRA1, DBH, GALNT3, ATP1A1, GABRD, PEX5L, DMP1, BTBD17, BMX, SLC6A2, GPAM, CA2, ARSG, SPATA31F2P, PLS1, SLC6A9, FAM107A,
CD28, EIF4EBP2, TPCN2, CLP1, BFSP2, IGSF1, C3, LGI4, SAXO4, EXD1, TRAPPC3, NHLRC4, DRC5, SLC60A2, CCDC51, GLUL, STYXL2, LRRC74B, SLC4A4, CALR4P, LEFTY1, ART3, APOE, RENBP, TBC1D16,
SOCS3, LRRC15, C4A, GABRA6, GSTA1, HOMER3, PEX10, ITPRIPL2, MYOM1, KLK6, GFAP, RABGEF1, SLC6A12, CNPY1, RAB37, BTBD16, NT5C1A, H4C13, C1QTNF3, ACP7, FAT2, TMEM82, PAQR6, AHCYL1, PRKCD,
HSD11B1, ESRP1, ETNPPL, KCNJ5, SACK1D, SLC6A11, SERPINB1, CDC42EP4, BCL2L15, SCN4B, SPATA31F1, YKT6, PNPLA7, DIO2, CLEC12A, TMEM63A, MYOC, SLC7A10, CABLES1, CA8, ATP8B1, HDC, APOL1, PRR18, PRNP,
NIPAL1, ENTPD2, H4C11, PHYHD1, KIF13B, GSTA2, VWA1, NEK2, TEKT4, PET117, NKX1-2, ABHD3, TTYH1, EPHA2, NREP, SLC1A2, SYPL2, DEPDC1B, CYB5D1, AGT, PHKG1, DRC12, GCK, FADS1, DAO,
H4C2, LCAT, ASPA, FOSL1, ATP1A2, NGFR, CCDC121, MMEL1, GSTA5, H1-0, EFHD1, GJA1, H4C12, GSTA3, ACAP1, GLOD4, CALM1, KRT9, RIPK4, GRID2IP, KCNK13, PROCR, ARHGEF33, H4C15, MT1X,
LEFTY2, TAS1R1, GPRIN2, PDLIM2, HEYL, GPC2, ALDOC, PLP1, SLC24A4, SERPINA9, PLXNB1, KCNJ14, SLC38A5, MOBP, FAM186A, IP6K3, DMKN, TNFAIP6, CBLN1, SLC27A1, FANCA, CTSK, HKDC1, H4C5, SHCBP1L,
LIF, DDX3Y, DYNLL2, QDPR, MT2A, KCNK5, IRF8, CD300E, SFXN5, RNF112, NNAT, GRB7, UGT8, PSMC5, H4C3, H4C8, SEC22C, NIBAN2, TPRKB, ITPKB, CLMN, SLC7A11, PIH1D2, AGA, GPR25,
PGM1, TIFAB, LFNG, PIM1, SDC4, PTHLH, C4B, F3, TMC7, IGFBP5, TIMELESS, PDZPH1P, ITIH3, SYT12, C1QL2, IFFO2, LPO, PIGA, ACAT2, BARHL2, DNAH10, CYP11A1, GLRA1, STARD3, GALNT15,
PTN, H4C9, CSRP1, CBLN3, TMEM164, RASAL1, SMOX

Gene list: Down-regulated Genes In Pons Of ATXN3-dupKI HOM Mice GSE117605
Study: GSE117605
